Gene set: Osimertinib (mesylate)_SW1417
Species: Homo sapiens
Database: Harmonizome dataset Tahoe Therapeutics Tahoe 100M Perturbation Atlas
Description: Osimertinib (mesylate) perturbation in SW1417 cell line (Tahoe Therapeutics)
Set type: drug perturbation
Association: gene-drug perturbation associations by differential expression of gene following drug perturbation
Measurement: gene expression by RNA-seq

Increased expression (100):
CTNNB1, RBM39, MATR3, PPP1R15A, CCNL1, KMT2E, USP3, H1-0, UBR5, SEMA3B, MED13L, B4GALT5, NAMPT, ITGB1, RAD21, TRA2A, LUC7L3, CTNND1, FXR1, KDM3A, NCKAP1, TOP2B, YWHAZ, GOLGA4, KMT2C,
PSME4, EEF2, PUM2, SLC20A1, STT3B, SPTBN1, EPS8, TMSB4X, TSC22D2, MTMR3, ZNF292, RRAS2, FNBP1L, RNF145, FTH1, NEK7, NPM1, MYH9, BHLHE40, WAC, UGCG, AFDN, ARHGEF12, EIF4G2, HNRNPU,
PDS5B, TFG, ANKRD28, MARCHF6, NCOA3, SUCO, HNRNPA2B1, EZR, FLNA, MKLN1, HNRNPH1, TRA2B, ELF3, ANKRD11, TOP1, SF3B1, UBE2E1, DSCAM, GPRC5A, KIF5B, PICALM, RBM25, TXNRD1, LRRFIP2, KDM6A,
NPTN, ADAM17, ZFAND3, HSP90AB1, RHEB, DYRK1A, AGFG1, RBM33, FAM3C, EWSR1, CUL3, RAD23B, TBL1XR1, GARS1, CAPZA2, HNRNPDL, DDX3X, PRRC2C, SPAG9, OGT, SNX9, PLAUR, NKTR, NRIP1, FAR1

Decreased expression (100):
GAPDH, MAML2, PTMA, FTL, TMSB10, AGAP1, RPS6, PCLO, ZBTB20, EHBP1, IMMP2L, EGR1, ZMYND8, PPDPF, RPL35A, FNDC3B, RPLP1, PTPRN2, GMDS, CADPS, EXOC4, TPT1, RPS21, HSP90AA1, CUX1,
SDK1, GOLGB1, PARP14, GNAS, NFAT5, SERPINE2, HM13, CTNNA2, MYO1E, RPL37A, RPS25, DLG1, RPL31, ACTG1, PTPRK, ZBTB38, NCEH1, RPL23, NDRG1, RPS13, STAT1, RAD51B, RPLP0, PKM, BCL2L1,
RPL34, PERP, SLC20A2, NEBL, ANK3, VCL, RPL19, RPL12, ETV6, RPS8, RPLP2, GPHN, LDHA, KCNH8, ZSWIM6, LOC102724023, HMGA1, CEMIP, MX2, PMEPA1, RPS24, BPTF, PATJ, RPL27A, TMEM123,
SLC12A2, PABPC1, KRT8, SYNE2, PLSCR1, INTS6, IFITM1, RPL26, SP100, RPS5, NFIA, RPL8, EPB41L1, IER3, RPS19, B2M, SERINC5, FAT1, SLC38A2, CMIP, CDK13, RPL9, RPS12, RPS17, TAS2R14
